Gene list: Stat1 KO mouse GSE33057 sample 1529
Species: Mus musculus
Database: Enrichr library Gene Perturbations from GEO
Study: GSE33057
Set type: genes differentially expressed after knockdown, knockout, mutation or overexpression of the named gene
Resource: http://www.ncbi.nlm.nih.gov/geo/

Up-regulated or higher (301):
0710001D07Rik, 1700096K18Rik, 1700121C10Rik, 2610028E06Rik, 4632415L05Rik, 4930449I04Rik, 4930488L21Rik, 4930538E20Rik, 4933439C10Rik, 9430021M05Rik, Abcg1, Abhd1, Abracl, Ackr3, Adat2, Adi1, Akap4, Aldh1a2, Arap1, Arhgap25, Arln, Asb4, Ascl1, Axin2, B330016D10Rik,
Batf3, BC049715, Bcas1, Bcl2a1b, Bfsp1, Birc5, Blvrb, Bpnt2, C1qa, C1qc, C1ql1, C920008N22Rik, Ca9, Casp8ap2, Cbr1, Ccdc90b, Ccin, Ccl3, Ccl4, Ccl6, Ccne2, Ccng2, Cd5l, Cd82, Cdca7,
Cep55, Cetn4, Chek1, Chi3l1, Chrm1, Cks1b, Cks2, Cldn11, Cmklr2, Cnksr3, Cnot7, Col18a1, Col1a1, Col1a2, Col3a1, Cox7c, Ctdsp1, Ctsh, Ctss, Cxcl12, Dck, Defa-rs2, Depdc1b, Depdc7, Dera,
Dhfr, Dio3, Dlx1, Dlx2, Dlx5, Dmrt2, Dnph1, Dscc1, Dusp12, E2f2, Edar, Efcab7, Eme1, Emp1, Entpd2, Epha3, Esco2, Exo1, F11r, Fabp4, Fabp5, Fam111a, Fam168a, Fam32a, Fbln1,
Fbln2, Fbp1, Fbxo30, Fbxo5, Fbxw13, Fcgr3, Fcrl2, Fgd2, Fgd5, Fgf15, Fgfr1op2, Fign, Foxc1, Frg1, Fxyd1, Fzd1, Gas1, Gbx2, Ghrh, Gins4, Glycam1, Gm10165, Gm10544, Gm12503, Gm3134,
Gm5766, Gm6987, Gmnn, Gp2, Gpr17, Greb1, Gsx2, Gtse1, H1f5, H2-T13, H2ac15, H2bc18, Hba-x, Hbb-y, Hdac1, Hddc3, Hebp1, Hells, Hexb, Hmgb2, Hmgn5, Hs3st4, Hyi, Igf2, Igf2bp2,
Ints13, Isl1, Itga11, Itih3, Jag1, Kcna5, Kcnn1, Kdm2a, Kif20b, Klf4, Klk1b24, Kras, Krtap3-2, Lhfpl3, Lhx8, Lims2, LOC102638292, Lpar1, Lratd1, Lrr1, Lrrc17, Lrrc27, Lum, Masp2, Matn4,
Mgarp, Mgp, Mir503hg, Mis18a, Ms4a7, Mtfr2, Mthfd2l, Mycl, Myh7, Nedd1, Neurog2, Nkx2-1, Nkx2-2, Nkx6-2, Noxo1, Npy2r, Nsl1, Nupr1, Nusap1, Ocel1, Oip5, Or1e1f, Otor, P2ry6, Paip1,
Paqr6, Paqr7, Pclaf, Pdgfra, Pf4, Pi4k2b, Platr14, Plekhb1, Plin2, Plvap, Pnpla3, Pou3f2, Pou6f2, Ppwd1, Cap1, Psg16, Rasl12, Rbm45, Rbp1, Resp18, Rfc4, Rfxank, Rhcg, Rnaseh2a, Rnd3,
Rpa3, Rps15a-ps4, Rps27a, Rxrg, Sap30, Sapcd1, Sapcd2, Selenop, Serpina3n, Serpinh1, Sfrp1, Sgo1, Sgo2a, Spp1, Slc10a4, Slc16a3, Nat2, Slc4a7, Slc5a7, Slitrk6, Smad7, Smc4, Snx20, Sox10, Sox11,
Sox13, Sp1, Sp8, Sp9, Spa17, Stmp1, Stra6l, Sult6b1, Szrd1, Tafa1, Tescl, Tfap2c, Tgds, Tgfbi, Tlx2, Tmem87a, Tmtc4, Tnfaip8, Tox3, Tpmt, Trem2, Trim36, Trim59, Tssk5, Ttc32,
Tusc1, Tyms-ps, Tyrobp, Uhrf1, Upb1, Usf1, Vegfc, Vmn1r46, Vtn, Wdr86, Xlr3c, Xlr4b, Ythdf2, Zfand4, Zfhx3, Zfp229, Zfp280c, Zfp423, Zfp503, Zfp521, Zfp69, Zfp820, Zic1, Zic2, Zic3,
Zic4

Down-regulated or lower (299):
1110018N20Rik, 2310058N22Rik, 2900006A17Rik, 2900056L01Rik, 3110021A11Rik, 3110037B15Rik, 3110045C21Rik, 4833420G17Rik, 5830474E16Rik, 5930438M14Rik, 6720462K09Rik, 6720473M11Rik, 6720475J19Rik, 9530057J20Rik, Abcb10, Acan, Actb, Actn2, Adam11, Adamts15, Adcy3, Adcy5, Adcyap1, Adgra1, Adora1,
Agpat5, Aldh1a7, Alkal2, Aox1, Apba1, Arid5a, Arih2, Arv1, Atf3, Atp1a2, Atp6ap1, Atp6v1b2, Bdnf, Bfsp2, Blnk, Bmp3, C030009O12Rik, C2cd4a, C2cd4b, Cacna1a, Cacna1g, Cpb1, Cartpt, Caskin1, Casp3,
Ccdc184, Ccl19, Ccl21a, Ccn1, Ccn2, Ccnb1ip1, Ccno, Cdh6, CK137956, Clca1, Clcn7, Col2a1, Colgalt1, Cort, Cox6a2, Cpne7, Cpt1c, Cracdl, Crhbp, Crisp1, Crtac1, Crym, Csrnp1, Cttn, Cyb5r1,
D130043K22Rik, D430036J16Rik, D630004D15RIK, Dapk2, Dbpht2, Dctn5, Ddb1, Ddit4l, Ddn, Ddr2, Ddx3y, Dhrs3, Dio2, Dkk2, Dlg4, Dok5, E430014L09Rik, Egr2, Egr4, Eif2s3y, Eno2, Entpd6, Entrep1, Entrep2, Epha10,
Ephx1, Faah, Fads1, Fam174b, Fam181a, Fbxo2, Fhod3, Fibin, Fos, Fosb, Fosl2, Frmpd3, Frrs1l, Fstl4, FUT10, Gabrb1, Gatm, Gdf10, Gdf15, Gdi1, Gdpd2, Gls2, Gm3643, Gm3893, Gm9615,
Gmip, Gng4, Gnpda1, Gpr26, Gpr6, Grem2, Grin1, Gstm1, Gstm3, Gtpbp2, Gys1, Hapln1, Hbq1a, Ppox, Herc2, Hip1r, Hopx, Hpcal4, Hspa1b, Hspb3, Hspb8, Hunk, Icam5, Iffo2, Inhba,
Islr2, Itpka, Junb, Kbtbd11, Kcna1, Kcnj4, Kcns1, Klf14, Klf9, L1cam, Lce1g, Lce1i, LOC100503831, Lrp1, Lrrc55, Lrrc73, Ltk, Maff, Mcoln1, Meg3, Mlip, Psap, Mtmr7, Ndrg4, Necab1,
Arc, Nomo1, Npas4, Nptx2, Nr4a1, Tec, Nr4a3, Nrip3, Nrn1, Nrp1, Nrsn1, Nsmf, Nwd2, Ogdh, Omg, Opn3, Id3, Or7a40, Osbp2, Ostn, Pakap, Pcca, Pcdh17, Pcdh20, Pcsk1, Pcsk9,
Pdlim3, Pdyn, Peg10, Per1, Pgm2, Pla2g7, Plcd3, Pld3, Plekhb2, Plxnd1, Popdc1, Popdc3, Ppp1r15a, Prmt8, Prpf8, Ptprg, Ptprn, Pwwp4b, Pygb, Pygo2, Rab3b, Rad23a, Rasgrp1, Rasip1, Relt,
Rgs11, Rgs13, Rgs2, Rgs4, Rgs7, Rn28s1, Rnf166, Robo3, Rps4l, Rps6, Rps6ka2, Rrp7a, Rundc1, Saraf, Satb1, Scg2, Scn1b, Scn8a, Sesn2, Sidt1, Sik1, Slc16a14, Slc22a17, Slc25a22, Slc26a4,
Slc6a17, Slc7a3, Slc7a8, Slco1b2, Slco1c1, Sln, Snhg3, Sord, Sowahb, Spag4, Spink2, Spred3, Spsb3, Sptan1, Sptbn2, Srxn1, St8sia5, Stac, Stxbp2, Sult2b1, Sv2a, Syt5, Tamalin, Tenm2, Tent5a,
Tmc4, Tmc7, Tmcc2, Tmem120b, Tmem121b, Trib1, Trib3, Trmt9b, Tsku, Ttr, Tuba4a, Tyk2, Tyro3, Ube2ql1, Unk, Uqcc6, Uts2b, Vmn1r25, Wdr90, Wfdc3, Wif1, Xndc1, Zfp692
